# CPC004 VCAP 24H-chlormadinone acetate-10.0

Organism: Homo sapiens
Source: Enrichr library LINCS L1000 Chem Pert
Set type: genes differentially expressed after treatment with a drug or compound
Resource: https://clue.io/

Up-regulated or higher (16):
ATF7IP, BMP7, CA5BP1, CCNA2, CD7, CDKN2A, CYP2R1, DNAJB4, FAM184A, GNAT1, GUCY1B1, GULP1, ME2, PRKAR1A, SPAG4, ZXDC

Down-regulated or lower (26):
ARSD, ASIC3, CHIC2, COA1, DEGS1, DUSP3, ECPAS, FEZ2, FKBP4, FRZB, GRK3, ITSN1, KIFBP, KRT4, LAGE3, LHX1, MYL9, OXCT1, PSME2, SMNDC1, SPTAN1, STAT5B, TADA3, TBC1D1, TIMM17B,
ZC2HC1C
